# LJP005 A375 24H-withaferin-a-0.37

Organism: Homo sapiens
Source: Enrichr library LINCS L1000 Chem Pert
Set type: genes differentially expressed after treatment with a drug or compound
Resource: https://clue.io/

Up-regulated or higher (44):
- ADM (adrenomedullin)
- ASS1 (argininosuccinate synthase 1)
- ATF3 (activating transcription factor 3)
- CDKN1A (cyclin dependent kinase inhibitor 1A)
- CHI3L1 (chitinase 3 like 1)
- CHI3L2 (chitinase 3 like 2)
- CTSZ (cathepsin Z)
- DENND1B (DENN domain containing 1B)
- DSE (dermatan sulfate epimerase)
- EGR1 (early growth response 1)
- FCMR (Fc mu receptor)
- GADD45A (growth arrest and DNA damage inducible alpha)
- GADD45B (growth arrest and DNA damage inducible beta)
- GCH1 (GTP cyclohydrolase 1)
- GDF15 (growth differentiation factor 15)
- GPNMB (glycoprotein nmb)
- H1-2 (H1.2 linker histone, cluster member)
- H2BC12 (H2B clustered histone 12)
- H2BC12L (H2B clustered histone 12 like)
- HERC5 (HECT and RLD domain containing E3 ubiquitin protein ligase 5)
- HLA-DQA1 (major histocompatibility complex, class II, DQ alpha 1)
- HMOX1 (heme oxygenase 1)
- HOXC6 (homeobox C6)
- HSPA6 (heat shock protein family A (Hsp70) member 6)
- IFRD1 (interferon related developmental regulator 1)
- ITM2A (integral membrane protein 2A)
- LCK (LCK proto-oncogene, Src family tyrosine kinase)
- LCP1 (lymphocyte cytosolic protein 1)
- MAST2 (microtubule associated serine/threonine kinase 2)
- MT1E (metallothionein 1E)
- MT1G (metallothionein 1G)
- MT1HL1 (metallothionein 1H like 1)
- MYO6 (myosin VI)
- PDZK1IP1 (PDZK1 interacting protein 1)
- PLEKHM1 (pleckstrin homology and RUN domain containing M1)
- PROM1 (prominin 1)
- PTPRC (protein tyrosine phosphatase receptor type C)
- QPRT (quinolinate phosphoribosyltransferase)
- RAB29 (RAB29, member RAS oncogene family)
- RBP1 (retinol binding protein 1)
- SERPINE1 (serpin family E member 1)
- SH2D1A (SH2 domain containing 1A)
- SPP1 (secreted phosphoprotein 1)
- ZC3H15 (zinc finger CCCH-type containing 15)

Down-regulated or lower (59):
- ABCC5 (ATP binding cassette subfamily C member 5)
- ADD3 (adducin 3)
- BASP1 (brain abundant membrane attached signal protein 1)
- CCNB1 (cyclin B1)
- CD24 (CD24 molecule)
- CD74 (CD74 molecule)
- CEACAM5 (CEA cell adhesion molecule 5)
- CEACAM6 (CEA cell adhesion molecule 6)
- COG7 (component of oligomeric golgi complex 7)
- COL1A1 (collagen type I alpha 1 chain)
- COL5A1 (collagen type V alpha 1 chain)
- CRIP2 (cysteine rich protein 2)
- DMAC2L (distal membrane arm assembly component 2 like)
- DPYSL2 (dihydropyrimidinase like 2)
- DTX4 (deltex E3 ubiquitin ligase 4)
- EDNRB (endothelin receptor type B)
- EHBP1 (EH domain binding protein 1)
- ERBB3 (erb-b2 receptor tyrosine kinase 3)
- FARP1 (FERM, ARH/RhoGEF and pleckstrin domain protein 1)
- GNG11 (G protein subunit gamma 11)
- HEY1 (hes related family bHLH transcription factor with YRPW motif 1)
- HMGN3 (high mobility group nucleosomal binding domain 3)
- ID1 (inhibitor of DNA binding 1)
- IRS2 (insulin receptor substrate 2)
- ITGB1BP1 (integrin subunit beta 1 binding protein 1)
- KHDRBS3 (KH RNA binding domain containing, signal transduction associated 3)
- LAMA4 (laminin subunit alpha 4)
- LAMB1 (laminin subunit beta 1)
- LGALS3BP (galectin 3 binding protein)
- LMNA (lamin A/C)
- MAP7 (microtubule associated protein 7)
- MARCKS (myristoylated alanine rich protein kinase C substrate)
- MCF2L (MCF.2 cell line derived transforming sequence like)
- NRP1 (neuropilin 1)
- PAN2 (poly(A) specific ribonuclease subunit PAN2)
- PEG10 (paternally expressed 10)
- PSCA (prostate stem cell antigen)
- PTCH1 (patched 1)
- QPCT (glutaminyl-peptide cyclotransferase)
- RPS11 (ribosomal protein S11)
- RPS5 (ribosomal protein S5)
- S100P (S100 calcium binding protein P)
- SERPINE2 (serpin family E member 2)
- SLC24A3 (solute carrier family 24 member 3)
- SLC26A2 (solute carrier family 26 member 2)
- SRPX (sushi repeat containing protein X-linked)
- SYT1 (synaptotagmin 1)
- TFPI2 (tissue factor pathway inhibitor 2)
- TGFA (transforming growth factor alpha)
- TGM2 (transglutaminase 2)
- THBS1 (thrombospondin 1)
- TIMP3 (TIMP metallopeptidase inhibitor 3)
- TM4SF1 (transmembrane 4 L six family member 1)
- TNFRSF21 (TNF receptor superfamily member 21)
- TNS3 (tensin 3)
- TSPAN13 (tetraspanin 13)
- TUBA1A (tubulin alpha 1a)
- UPK1B (uroplakin 1B)
- VCAN (versican)
